KPNA4
Homo sapiens, CM4AI KOLF21J CRISPRi Gene Perturbation Atlas, Harmonizome

Up-regulated genes (213):
ABCA8, ABCC11, ACOT1, AIFM3, ALG9, ANKRD34A, ANO3, ANXA8, APLNR, ASB9, B3GNT6, BFSP2, BHMT2, BIRC3, C11orf16, C11orf91, C19orf18, C1QBP, C3orf22, C4BPB, C8orf48, CABP7, CBLIF, CCDC17, CD19,
CD69, CDH17, CDKN1C, CDR2L, CEP295NL, CES4A, CFAP65, CHRNA9, CLDN12, CLNK, CMC4, CMTM5, CNGB1, COLEC10, CRYGN, CST7, CTF1, CXorf58, CYREN, DCXR, DDB1, DEFB124, DNAJC5G, DPPA3, DUOX2,
EBI3, EIF2S3B, EIF3I, EIF4E1B, ELAVL4, ELMOD1, EMC3, EMP1, EPPIN, ERICH6B, EXOC3L4, EZH2, FFAR4, FMO2, FNDC8, FOXR1, FPR2, FST, GABRE, GBP4, GC, GDF10, GH2, GJA3, GMNC,
GP1BB, GPBAR1, GPR179, GPR83, GRIA2, GSPT1, GUCA1C, H3C14, HAX1, HBA1, HIF1A, HNRNPK, HRH4, IFI27, IGFBPL1, IGIP, IL1R1, IRAG2, ITGA10, JUNB, KCNIP2, KCNK15, KIN, KRI1, LBX2,
LDLRAP1, LRRC24, LRRC31, LRTM2, LVRN, LY6G5C, LY6K, MAP6, MARCOL, MC1R, MGARP, MGAT4A, MLN, MRM3, MSX2, MUC17, MYH13, NAA16, NDRG1, NME3, NOG, NPBWR1, NPHS2, NUDT21, NUDT22,
OOSP4B, OR2AG1, OR2J2, OR52N5, OR6F1, ORC4, OSR1, PACRG, PAPOLB, PAQR6, PBX3, PCDHGB4, PCSK5, PERM1, PGA3, PIK3R6, PLAAT2, PNLDC1, PNOC, PPP1R3G, PPP2CA, PRODH2, PRR20G, PRSS21, PSG9,
PSMB5, RAPSN, RBP4, RERGL, RHCE, RNF113B, RTL9, SACK1C, SAMD5, SCGN, SCNN1G, SELENOW, SLC12A3, SLC26A1, SLC2A7, SLC30A4, SLC5A1, SLC5A7, SLC6A17, SLITRK1, SMCO1, SMIM22, SMIM45, SMIM8, SMNDC1,
SNX29, SP6, SPINK14, SPIRE1, SPRYD3, SRD5A2, SRGN, SRPK3, SUB1, SUN3, SUPT5H, TBC1D26, TCIM, TEX19, TIMD4, TMEM151A, TMEM260, TMEM45B, TMPRSS11A, TNFSF4, TOMM22, TOMM40, TREX2, UBE2NL, UGT8,
UQCC5, UTS2B, VCX3A, VPS13D, VPS35L, WNT3A, ZC3H12D, ZFAND2A, ZIC4, ZMYND10, ZNF233, ZNF699, ZNF831
